Entrectinib_NCI-H2347
Homo sapiens, Harmonizome dataset Tahoe Therapeutics Tahoe 100M Perturbation Atlas

Entrectinib perturbation in NCI-H2347 cell line (Tahoe Therapeutics)

Set type: drug perturbation
Association: gene-drug perturbation associations by differential expression of gene following drug perturbation
Measurement: gene expression by RNA-seq

Increased expression (100):
FN1, POTEF, LPP, TMSB10, EXT1, KRT7, FBXO32, MYH9, LAMC2, CCND1, HSP90AA1, LIMCH1, TPM4, HLA-B, PDLIM5, ERBIN, SOX4, TPM3, TM4SF1, VEGFA, HLA-A, IFI27, HNRNPU, MCU, PRRC2C,
RBM25, VCL, PTMA, LAMB3, ARHGAP20, ABL2, ENO2, ZSWIM6, TMSB4X, AKAP13, MAP1B, HNRNPC, NPM1, FNIP1, CAPN2, RCOR1, MYO1E, ABCA1, CALM2, STAT3, KRT8, IFI6, FLNA, EIF4H, NF1,
SMURF1, LMNA, YWHAZ, SFTPA2, TRIO, CSNK1A1, CSDE1, CLTC, PGBD5, GPBP1, ZC3HAV1, TMEM165, TRIP12, UBE2H, ZNF148, CBFA2T2, ARID4B, ETV6, BHLHE40, PPIA, MACC1, USP53, ARHGAP5, ZBTB20, GNB1,
EIF3A, KDM3A, SLC20A2, TMF1, EPCAM, EIF3H, TUFT1, FBXL20, SMARCC1, PPP6R3, PPP2R5E, PLEC, FBXO34, AFF1, COPA, GOLM1, GOLGA4, MDK, AP3B1, FNBP4, ATP6V0E1, MICAL3, HSPA8, EIF4G1, SRPK2

Decreased expression (100):
- HSP90B1 (heat shock protein 90 beta family member 1)
- GAPDH (glyceraldehyde-3-phosphate dehydrogenase)
- NDRG1 (N-myc downstream regulated 1)
- FTL (ferritin light chain)
- PABPC1 (poly(A) binding protein cytoplasmic 1)
- HSPA5 (heat shock protein family A (Hsp70) member 5)
- ERO1A (endoplasmic reticulum oxidoreductase 1 alpha)
- TOP2A (DNA topoisomerase II alpha)
- MT2A (metallothionein 2A)
- HMGA1 (high mobility group AT-hook 1)
- TSC22D2 (TSC22 domain family member 2)
- G0S2 (G0/G1 switch 2)
- ASPH (aspartate beta-hydroxylase)
- TOP1 (DNA topoisomerase I)
- GPRC5A (G protein-coupled receptor class C group 5 member A)
- CTNNB1 (catenin beta 1)
- FOSL1 (FOS like 1, AP-1 transcription factor subunit)
- ZFP36L1 (ZFP36 like 1 zinc finger CCCH-type)
- ERRFI1 (ERBB receptor feedback inhibitor 1)
- RPLP0 (ribosomal protein lateral stalk subunit P0)
- IGFBP3 (insulin like growth factor binding protein 3)
- PLOD2 (procollagen-lysine,2-oxoglutarate 5-dioxygenase 2)
- ATP1B1 (ATPase Na+/K+ transporting subunit beta 1)
- ELL2 (elongation factor for RNA polymerase II 2)
- RBPJ (recombination signal binding protein for immunoglobulin kappa J region)
- S100A10 (S100 calcium binding protein A10)
- USP3 (ubiquitin specific peptidase 3)
- UBA6 (ubiquitin like modifier activating enzyme 6)
- NAMPT (nicotinamide phosphoribosyltransferase)
- RNF145 (ring finger protein 145)
- NUCKS1 (nuclear casein kinase and cyclin dependent kinase substrate 1)
- FHIT (fragile histidine triad diadenosine triphosphatase)
- FAM162A (family with sequence similarity 162 member A)
- SLC2A3 (solute carrier family 2 member 3)
- RPS6 (ribosomal protein S6)
- SCD (stearoyl-CoA desaturase)
- NAV2 (neuron navigator 2)
- S100A6 (S100 calcium binding protein A6)
- RPS27 (ribosomal protein S27)
- RNF19A (ring finger protein 19A, RBR E3 ubiquitin protein ligase)
- TNFRSF10D (TNF receptor superfamily member 10d)
- LDHA (lactate dehydrogenase A)
- RPS8 (ribosomal protein S8)
- VDAC1 (voltage dependent anion channel 1)
- CCNI (cyclin I)
- CCNB1 (cyclin B1)
- RYBP (RING1 and YY1 binding protein)
- SLC38A2 (solute carrier family 38 member 2)
- ANKRD28 (ankyrin repeat domain 28)
- SMC4 (structural maintenance of chromosomes 4)
- ITGB1 (integrin subunit beta 1)
- LMAN1 (lectin, mannose binding 1)
- KIAA1217 (KIAA1217)
- YBX1 (Y-box binding protein 1)
- CENPE (centromere protein E)
- RPLP1 (ribosomal protein lateral stalk subunit P1)
- ARL6IP1 (ARL6 interacting reticulophagy regulator 1)
- RPS19 (ribosomal protein S19)
- DUSP6 (dual specificity phosphatase 6)
- CXCL8 (C-X-C motif chemokine ligand 8)
- ARRDC3 (arrestin domain containing 3)
- FAM13A (family with sequence similarity 13 member A)
- ENO1 (enolase 1)
- EMP1 (epithelial membrane protein 1)
- CENPF (centromere protein F)
- QKI (QKI, KH domain containing RNA binding)
- CHMP2B (charged multivesicular body protein 2B)
- ANKRD37 (ankyrin repeat domain 37)
- CPNE3 (copine 3)
- ACTG1 (actin gamma 1)
- ECT2 (epithelial cell transforming 2)
- PHLDA1 (pleckstrin homology like domain family A member 1)
- PDIA6 (protein disulfide isomerase family A member 6)
- COX7C (cytochrome c oxidase subunit 7C)
- TBL1XR1 (TBL1X/Y related 1)
- PDIA3 (protein disulfide isomerase family A member 3)
- SSBP2 (single stranded DNA binding protein 2)
- TXNRD1 (thioredoxin reductase 1)
- CALM1 (calmodulin 1)
- FXR1 (FMR1 autosomal homolog 1)
- DDX60 (DExD/H-box helicase 60)
- TACSTD2 (tumor associated calcium signal transducer 2)
- HP1BP3 (heterochromatin protein 1 binding protein 3)
- ICAM1 (intercellular adhesion molecule 1)
- MKI67 (marker of proliferation Ki-67)
- BNIP3L (BCL2 interacting protein 3 like)
- RPL21 (ribosomal protein L21)
- EHF (ETS homologous factor)
- UBE2C (ubiquitin conjugating enzyme E2 C)
- ATP2B1 (ATPase plasma membrane Ca2+ transporting 1)
- RTN4 (reticulon 4)
- PCBP2 (poly(rC) binding protein 2)
- PHLDA2 (pleckstrin homology like domain family A member 2)
- RPL19 (ribosomal protein L19)
- MRPS6 (mitochondrial ribosomal protein S6)
- NUP58 (nucleoporin 58)
- SQLE (squalene epoxidase)
- CKAP2 (cytoskeleton associated protein 2)
- AREG (amphiregulin)
- ERC2 (ELKS/RAB6-interacting/CAST family member 2)
